Organism: Homo sapiens
Source: Enrichr library LINCS L1000 Chem Pert
Set type: genes differentially expressed after treatment with a drug or compound
Resource: https://clue.io/

Up-regulated or higher (164):
ACTB, ACTG1, ACTL8, ADCYAP1, ADD3, ADGRL4, AGL, AK2, AKAP13, AKR1C1, ALDH3A2, ALG12, ANK2, ANKRD17, APBA1, APBB1, APOC1, APOE, APPBP2, AQP1, ARHGEF15, ARHGEF16, ARHGEF3, ARID1A, ARID5B,
ARIH1, ART1, ASCL3, ASIC2, ATP2C1, ATP5F1D, AURKA, B9D2, BABAM2, BAHCC1, BAX, BMP10, BRD2, BRS3, BTN2A2, CA14, CACNB2, CACNG5, CADM4, CAPN10, CARMIL1, CAV1, CAV2, CCDC106, CCDC59,
CCL25, CCND1, CDC45, CEBPD, CFLAR, CHMP1B, CHRNA9, CHRNG, CLDN14, CLDN15, CLEC4A, CLEC4M, CNMD, CNPY2, COMMD4, CREB3L1, CRISP1, CTBP1, CTBP2, CXCR4, CYP17A1, CYP2C9, CYP3A43, CYP51A1, DACH1,
DBH, DCAF6, DCT, DDX52, DHRS12, DMWD, DUSP22, EDEM2, EIF1AX, ELAVL1, ELOVL5, EMC7, EPHA3, EPOR, ERG, FAM53C, FLT1, FMO2, FOXRED2, FZD1, GABRB2, GATA2, GLUL, GNAI3, GNLY,
GOLGB1, GREM2, GRIK2, GTF2H3, GTPBP1, GZMA, HAUS5, HIGD1B, HIRA, HLF, HNF4G, HOXD1, HSD17B11, HTR5A, IL17RC, JPT2, KIF5C, KRT10, MPC2, MVB12B, NIPSNAP1, NNT, NOS3, NOSIP, NOTCH1,
NR0B1, NR0B2, NR3C1, NXT1, PKP3, PMM2, POGLUT2, PPARG, PPFIBP1, PPFIBP2, PPIL2, PTK2B, PWP1, RAD9A, RAP1GAP, RBM6, REG1CP, RERGL, RNMT, SLC14A2, SLC19A4P, SMC1A, SORBS3, SYK, TANC2,
TAOK2, TCERG1, TIPIN, TLCD3A, TLL2, TMCO1, TRIM13, UBR5, UTP25, VAV3, VPS26C, ZNF287, ZNF451, ZNF862

Down-regulated or lower (131):
- TMEM258 (transmembrane protein 258)
- ALOX5AP (arachidonate 5-lipoxygenase activating protein)
- MPP3 (MAGUK p55 scaffold protein 3)
- DNAJB6 (DnaJ heat shock protein family (Hsp40) member B6)
- DENND6B (DENN domain containing 6B)
- POM121L9P (POM121 transmembrane nucleoporin like 9, pseudogene)
- GABRE (gamma-aminobutyric acid type A receptor subunit epsilon)
- DHRS2 (dehydrogenase/reductase 2)
- IPO9 (importin 9)
- IL16 (interleukin 16)
- GATA3 (GATA binding protein 3)
- FNDC3B (fibronectin type III domain containing 3B)
- COPB2 (coat protein complex I subunit beta 2)
- ACTN4 (actinin alpha 4)
- AGPAT1 (1-acylglycerol-3-phosphate O-acyltransferase 1)
- ETV6 (ETS variant transcription factor 6)
- MAP4K4 (mitogen-activated protein kinase kinase kinase kinase 4)
- CLUL1 (clusterin like 1)
- ACOX1 (acyl-CoA oxidase 1)
- RAB11FIP2 (RAB11 family interacting protein 2)
- DNAJB1 (DnaJ heat shock protein family (Hsp40) member B1)
- PSG3 (pregnancy specific beta-1-glycoprotein 3)
- BCLAF1 (BCL2 associated transcription factor 1)
- CPSF7 (cleavage and polyadenylation specific factor 7)
- OR10J1 (olfactory receptor family 10 subfamily J member 1)
- ATP5MG (ATP synthase membrane subunit g)
- CD163 (CD163 molecule)
- ADAMTS2 (ADAM metallopeptidase with thrombospondin type 1 motif 2)
- NRAS (NRAS proto-oncogene, GTPase)
- CALM1 (calmodulin 1)
- KRT31 (keratin 31)
- SMC4 (structural maintenance of chromosomes 4)
- ADAM17 (ADAM metallopeptidase domain 17)
- IGFBP1 (insulin like growth factor binding protein 1)
- ELSPBP1 (epididymal sperm binding protein 1)
- HTR2C (5-hydroxytryptamine receptor 2C)
- POP4 (POP4 ribonuclease P/MRP subunit)
- CYP2W1 (cytochrome P450 family 2 subfamily W member 1)
- API5 (apoptosis inhibitor 5)
- PDLIM1 (PDZ and LIM domain 1)
- GNG12 (G protein subunit gamma 12)
- ARHGAP25 (Rho GTPase activating protein 25)
- CADM3 (cell adhesion molecule 3)
- KLK13 (kallikrein related peptidase 13)
- ADRA1A (adrenoceptor alpha 1A)
- LRRC15 (leucine rich repeat containing 15)
- TRIM2 (tripartite motif containing 2)
- RBCK1 (RANBP2-type and C3HC4-type zinc finger containing 1)
- CACNA2D1 (calcium voltage-gated channel auxiliary subunit alpha2delta 1)
- XPNPEP2 (X-prolyl aminopeptidase 2)
- ABCC8 (ATP binding cassette subfamily C member 8)
- CYP1A1 (cytochrome P450 family 1 subfamily A member 1)
- BRD3OS (BRD3 opposite strand)
- ELP5 (elongator acetyltransferase complex subunit 5)
- GAS7 (growth arrest specific 7)
- NRIP3 (nuclear receptor interacting protein 3)
- PIGH (phosphatidylinositol glycan anchor biosynthesis class H)
- ASS1 (argininosuccinate synthase 1)
- CASP3 (caspase 3)
- MACF1 (microtubule actin crosslinking factor 1)
- ICAM2 (intercellular adhesion molecule 2)
- DNAH17 (dynein axonemal heavy chain 17)
- PARM1 (prostate androgen-regulated mucin-like protein 1)
- HLA-DMA (major histocompatibility complex, class II, DM alpha)
- ITGA2 (integrin subunit alpha 2)
- AKAP13 (A-kinase anchoring protein 13)
- CASKIN2 (CASK interacting protein 2)
- IDH2 (isocitrate dehydrogenase (NADP(+)) 2)
- CAPN3 (calpain 3)
- ACOT7 (acyl-CoA thioesterase 7)
- CPOX (coproporphyrinogen oxidase)
- ADCK2 (aarF domain containing kinase 2)
- B4GALT4 (beta-1,4-galactosyltransferase 4)
- TAPBPL (TAP binding protein like)
- LINC01565 (long independently transcribed non-coding RNA 1565)
- ABCC6 (ATP binding cassette subfamily C member 6)
- MSH6 (mutS homolog 6)
- LINC00574 (long independently transcribed non-coding RNA 574)
- CREBBP (CREB binding lysine acetyltransferase)
- CD320 (CD320 molecule)
- EPB41L1 (erythrocyte membrane protein band 4.1 like 1)
- ALOX5 (arachidonate 5-lipoxygenase)
- HNRNPH2 (heterogeneous nuclear ribonucleoprotein H2)
- FLT3LG (fms related receptor tyrosine kinase 3 ligand)
- IFT81 (intraflagellar transport 81)
- PIGB (phosphatidylinositol glycan anchor biosynthesis class B)
- ELAVL4 (ELAV like RNA binding protein 4)
- IGLV2-23 (immunoglobulin lambda variable 2-23)
- EFNB1 (ephrin B1)
- HSPH1 (heat shock protein family H (Hsp110) member 1)
- CCL18 (C-C motif chemokine ligand 18)
- MELK (maternal embryonic leucine zipper kinase)
- ATP6V0C (ATPase H+ transporting V0 subunit c)
- ACTL7A (actin like 7A)
- BIRC3 (baculoviral IAP repeat containing 3)
- GTF2E1 (general transcription factor IIE subunit 1)
- CRB1 (crumbs cell polarity complex component 1)
- LMF2 (lipase maturation factor 2)
- ANXA11 (annexin A11)
- HPGDS (hematopoietic prostaglandin D synthase)
- DPP6 (dipeptidyl peptidase like 6)
- CHEK2 (checkpoint kinase 2)
- MARS1 (methionyl-tRNA synthetase 1)
- CCPG1 (cell cycle progression 1)
- NPRL2 (NPR2 like, GATOR1 complex subunit)
- GRID2 (glutamate ionotropic receptor delta type subunit 2)
- NOS2 (nitric oxide synthase 2)
- SMYD3 (SET and MYND domain containing 3)
- AOAH (acyloxyacyl hydrolase)
- FASTK (Fas activated serine/threonine kinase)
- DRAM1 (DNA damage regulated autophagy modulator 1)
- VCAN (versican)
- NPAS2 (neuronal PAS domain protein 2)
- C14orf93 (chromosome 14 open reading frame 93)
- TAFAZZIN (tafazzin, phospholipid-lysophospholipid transacylase)
- PRB1 (proline rich protein BstNI subfamily 1)
- SMNDC1 (survival motor neuron domain containing 1)
- FASTKD1 (FASTK mitochondrial RNA regulator 1)
- PPP2R5D (protein phosphatase 2 regulatory subunit B'delta)
- HTR3A (5-hydroxytryptamine receptor 3A)
- ACSL5 (acyl-CoA synthetase long chain family member 5)
- STAT5B (signal transducer and activator of transcription 5B)
- MYCBP (MYC binding protein)
- JMJD7 (jumonji domain containing 7)
- GLB1L (galactosidase beta 1 like)
- FIRRM (FIGNL1 interacting regulator of recombination and mitosis)
- BHLHE41 (basic helix-loop-helix family member e41)
- GDI2 (GDP dissociation inhibitor 2)
- ZNF586 (zinc finger protein 586)
- DST (dystonin)
- ABCD1 (ATP binding cassette subfamily D member 1)

Gene set: CPC010 A375 6H-wortmannin-10.0
